# TNNI3

Organism: Homo sapiens
Source: CM4AI KOLF21J CRISPRi Gene Perturbation Atlas, Harmonizome

Up-regulated genes (203):
A3GALT2, ABCC11, ACKR5, ACP3, AGBL4, AHSG, AMN, ANKRD30A, ANKRD33, ANKRD40CL, ANXA2R, APOL6, ATP1A4, AUH, B4GALT2, BIRC6, C1orf122, C1orf141, C2orf66, C7orf57, C9, CA10, CA6, CALML5, CAMK2A,
CASQ1, CCDC93, CCN6, CCR1, CDCP2, CELF6, CEP295NL, CFAP107, CFAP206, CGB7, CHRNA6, CIMIP6, CNTN6, CNTNAP4, COX6A2, CPB1, CRIP1, CSNK2A2IP, CSTA, CX3CR1, CYP26B1, CYP4A22, DENND1A, DERPC, DIPK1C,
DMRT2, DMRTB1, DNAH9, DSEL, DUSP29, ELOVL7, EPB41L2, EPHB4, ERLN, ESAM, ETV2, F2RL2, FABP12, FBXO40, FBXO47, FETUB, FGF10, FGF4, FMOD, FNDC9, GABRA1, GJB6, GLYATL1B, GOLGA8N, GREM1,
GSTT2, HBA1, HDAC5, HSPA1L, IFNE, IGFL4, IL5RA, IRX5, JADE2, JAML, KCNA5, KCND3, KCNE2, KIAA2012, KLF2, KPNA4, KRT86, LCN2, LMX1B, LOC107986837, LOC122539214, LOC124903317, LPO, LRCOL1, LRP6,
LRRC10B, LRRC38, MAB21L4, MAG, MAGED4, MFHAS1, MICAL3, MMADHC, MRPL46, MYADML2, NFAM1, NFE2, NKD2, NME5, NR2F1, NUP50, NWD1, NXPE1, OOSP1, OR10G4, OR2B6, OR2L5, OR5AN1, OR7D2, ORC1,
PADI1, PAX2, PDK4, PDSS2, PDYN, PGAP6, PIP, PLA2G4D, PLPP3, PLXNA3, PNMA5, POTEE, POTEJ, POU4F1, PPFIA4, PRR15L, PRR18, PRRX2, PRSS41, PTGIR, PTPRH, RASAL1, RBM38, RD3, RHCG,
RHOC, RIMS3, RLBP1, RP1, S100A3, SAMD5, SCRT2, SDR16C5, SH2D1B, SHC3, SIAH2, SIGLECL1, SIRPB2, SLC22A25, SLC25A21, SLC2A2, SLC30A2, SLC37A3, SLC38A5, SLITRK1, SLN, SMIM45, SMPX, SOAT2, SPAAR,
SPAG6, SPDYC, SURF4, TAS1R1, TBC1D21, TBXT, TCEAL1, THBD, THOC2, TIE1, TMEM100, TMEM38A, TMEM52B, TMEM67, TMEM80, TNFSF10, TPTE, TRIQK, TSPAN6, UBE2Q1, UCHL3, UCP1, VWA3B, WDR93, WT1,
YPEL4, ZC3H12D, ZSCAN5B
